Organism: Homo sapiens
Source: Harmonizome dataset Tahoe Therapeutics Tahoe 100M Perturbation Atlas
Set type: drug perturbation
Association: gene-drug perturbation associations by differential expression of gene following drug perturbation
Measurement: gene expression by RNA-seq

Increased expression (100):
FAM13A EREG GPRC5A RNF43 TNS4 PRELID2 MDM2 NDRG1 PTPRR TXNIP P4HA1 RNF145 HSD17B12 GPHN MBD5 SETD5 PNISR CD46 PTMA UBA6 PUM2 GOLGA4 INSIG1 TNKS RPS2
PPP2R2A H1-0 CCNY ARHGAP32 PTBP3 FTH1 DDIT4 ANXA2 ABHD17C RPL6 ZNF292 MXI1 ONECUT3 DERA H1-4 THOC2 SLCO1B3 SLC7A11 MTHFD2 PCK1 DSG2 ETNK1 PAN3 CDK19 CEMIP
WASF2 ERRFI1 CDC42SE2 NFIA PKP2 SRP54 GSK3B LUC7L3 TM9SF2 KMT2E EXOC1 ACSS2 CDC73 PCDHB16 NAMPT BCLAF1 AP2B1 TRIM2 S100P ZMYM2 DCUN1D4 SFXN1 SLC20A1 SNAPC3 TBC1D5
ESRP1 NCKAP1 PNN ETS2 PLEK2 GLCE BNIP3 MED13L ZFR CENPF PIK3C2A CCNC KLF3 BRWD3 RBCK1 FERMT1 SUCO USP3 AVL9 VDR EIF2A NUP58 NCOR1 FDPS HELZ

Decreased expression (100):
TMSB10 GAPDH CD55 TPT1 MYO1E LMO7 SLC12A2 UBC MUC5AC LOC112694756 FAT1 LDHA RPS27A HSP90AB1 HSP90AA1 MT2A EEF2 AHNAK EXT1 ITGA6 GMDS S100A6 EZR PHLDA1 ASPH
HSP90B1 ENO1 RPL23 GRIN2B CEACAM5 TTC3 PKM JUN HSPA5 LOC102724023 ATP1B1 HMGA1 PDIA4 MUC17 LGALS3 SPTBN1 FTL PTPRK PDIA3 TPM4 LAMA4 ZSWIM6 SOX4 EEF1G GRB10
LMNA EIF4A2 BCAT1 PCBP2 MT1X EGFR CTNNA1 FBXO11 GREB1L EMP1 ARIH1 RPL35A MED13 SVIL PSD3 TFF1 TBC1D8 YBX1 ACTG1 PDE4D HNRNPA1 MARCHF3 POTEF ERO1A PPP3CA
ATP2B1 ZC3HAV1 ERC2 RPLP1 ANXA1 ACTN4 MYO5B HNRNPA2B1 CANX FOSB TJP1 GNB1 SFPQ RPS8 GAREM1 PMEPA1 RIGI RPS6 PPP1R15A CCND1 BTG1 CALR MUC5B RPL9 PITPNC1

Set: Fostamatinib (disodium hexahydrate)_LS 180
Fostamatinib (disodium hexahydrate) perturbation in LS 180 cell line (Tahoe Therapeutics)
